Organism: Mus musculus
Source: LncRNA2Target, expression changes after lncRNA knockdown or overexpression

Genes that go up (1152):
1110004F10Rik, 1110059G10Rik, 1700010I14Rik, 1810055G02Rik, 2010204K13Rik, 2410004B18Rik, 2610524H06Rik, 2700099C18Rik, 3110040N11Rik, 4930429B21Rik, 4930544G11Rik, Abat, Abhd12, Abhd4, Acnat2, Acp2, Acsl6, Ada, Adam12, Adam21, Adam23, Adam25, Adam5, Adamts4, Adcy3,
Adcy7, Adcy8, Adh7, Adissp, Adm, Aebp2, Afg2a, Aftph, Agbl5, Agrn, Ahi1, Ahr, Ak3, Akap17b, Akip1, Ambn, Amn, Amph, Ang, Ank3, Ankmy2, Ankrd40, Ankrd46, Antxr1, Antxr2,
Ap3m2, Ap3s2, Apbb1, Apbb2, Apex2, Apobec3, Apobr, Apoe, Arap1, Arcn1, Arf3, Arfgap1, Arhgap1, Arhgef10, Arhgef10l, Arhgef2, Arhgef3, Arhgef5, Arl16, Arl6, Arpc1a, Arpc3, Asah2, Aspm, Atg3,
Atp11a, Atp11b, Atp1b1, Atp2a2, Atp6v0a1, Atp6v0e2, Atr, Atxn10, Atxn7l1, B4galnt1, B4galt1, B4galt2, B4galt6, B4galt7, B4gat1, Bace1, Baiap3, Bard1, Baz2b, Bbs2, BC005624, BC147527, Bcat1, Bcl9l, Bean1,
Becn1, Bex3, Bgn, Bid, Blm, Bmp1, Bmp2, Boc, Bok, Brd3, Brd4, Brdt, C1qtnf3, C1qtnf6, C1ra, Ca8, Camk2d, Capn6, Capza1b, Casc3, Casp4, Casp7, Cavin4, Cbarp, Cc2d1a,
Ccdc12, Ccl11, Ccl7, Ccl8, Ccm2, Ccn1, Cd163, Cd276, Cd302, Cd5, Cd74, Cdc20, Cdc25b, Cdc42ep5, Cdh3, Cdr2, Cdyl, Celf2, Cenph, Cenpk, Cenpn, Cenpq, Cep250, Cers5, Cfdp1,
Chaf1b, Chic1, Chmp2a, Chmp3, Chmp4c, Chmp5, Chst2, Cilk1, Cited2, Clcn2, Clec14a, Clec4d, Clmp, Clta, Cltb, Cltc, Cltrn, Cmtm7, Cnbd2, Cnep1r1, Cntrob, Col12a1, Col17a1, Col25a1, Col8a1,
Colec12, Colgalt1, Comt, Copa, Cotl1, Cox6b2, Cpox, Cpxm1, Crcp, Creld2, Crim1, Cript, Crnkl1, Crygb, Cse1l, Csf2ra, Csnk1a1, Csrp1, Csrp2, Cst3, Cstpp1, Ctbp1, Ctbs, Ctdsp2, Ctla2b,
Ctnnd1, Ctrc, Ctsk, Ctsl, Cul1, Cul7, Cux1, Cxcl14, Cyb561, Cyp11b2, Cyp2d22, Dapp1, Dazap2, Dbn1, Dclk1, Dda1, Ddc, Ddx19a, Ddx4, Ddx41, Deaf1, Dedd, Dennd10, Dennd2b, Dera,
Dhdds, Dhps, Dhx57, Dhx58, Dis3, Dlg2, Dlg3, Dlx2, Dnaja4, Dnajc1, Dnajc14, Dnajc5b, Dnm1, Dnph1, Dock1, Dok5, Donson, Dop1b, Dpep1, Dph2, Dtl, Dtx3, Dusp8, Dut, Dvl2,
Dynlt3, Dynlt5, Dzip1, E2f4, Ebf1, Ebna1bp2, Ece1, Ednra, Efnb1, Efnb2, Eftud2, Egr1, Eid1, Eif3d, Eif3f, Eif4e3, Eif4h, Elavl1, Elk3, Elovl6, Eme1, Emp2, Emp3, Emsy, Enah,
Eng, Enkd1, Enpp1, Enpp5, Epb41l3, Epgn, Epha3, Ephb2, Ephx1, Epn2, Ercc1, Ercc5, Esd, Etl4, Etv6, Evc, Ezr, F9, Faim, Fam110a, Fam111a, Fam193b, Fam220a, Fam234b, Fam32a,
Fam3c, Fam53c, Fam76a, Farp1, Fas, Fbln1, Fbln7, Fbxl8, Fbxo17, Fbxo25, Fbxo42, Fbxw11, Fer, Fermt3, Fes, Fgf18, Fgf7, Fibin, Fkbp15, Flnb, Flt1, Flt3l, Flvcr2, Fmo3, Fnbp1,
Fndc4, Folr2, Fosl1, Foxd1, Foxj3, Foxp1, Fscn1, Fstl1, Ftsj1, Furin, Fut9, Fxr1, Fxyd7, Fyb1, Fzd4, Fzd8, G6pdx, Gabpb1, Galns, Galnt11, Galnt4, Gas2, Gata2, Gata6, Gatad2a,
Gcg, Gclc, Gcm1, Gdnf, Gdpd3, Gfra4, Ggact, Ggcx, Ggt5, Gins1, Git2, Gla, Gli1, Gli2, Glis2, Gm6787, Gmppa, Gnb1, Gng10, Gns, Golm1, Gp1bb, Gpatch1, Gpatch8, Gpc3,
Gpn2, Gpnmb, Gpr108, Gpr153, Gpr180, Gpr19, Gpr65, Gpsm1, Grb10, Grik3, Grn, Gstm4, Gstm5, Gtse1, Gucy1b1, Guk1, Gusb, H1f0, Habp4, Hace1, Haus7, Hcfc1, Hdac5, Hdac6, Hdac7,
Hdgfl2, Hdhd5, Hebp2, Herc2, Hfe, Hgh1, Hip1, Hmces, Hmg20b, Hnrnpd, Hnrnpl, Hoxa1, Hoxa3, Hoxa4, Hoxb6, Hoxc4, Hoxd10, Hpcal1, Hps3, Hs1bp3, Hs2st1, Hs6st1, Hspa2, Hspa5, Hspg2,
Hyou1, Icam1, Id2, Id3, Ier3, Iffo1, Ifi35, Ifnar2, Ift57, Ift81, Igfbp2, Ighv1-12, Igkv1-117, Igsf9, Ikbip, Ikbkb, Ikbke, Il18, Il1r2, Il1rl2, Il24, Il27ra, Ilf2, Inhbb, Ino80e,
Ints3, Ints7, Invs, Ipo4, Iqgap1, Iqsec1, Irak1bp1, Irf2, Isoc2b, Itga5, Itga9, Itgal, Itgb2l, Itm2a, Itm2b, Itm2c, Itprid2, Itsn1, Jak1, Jam2, Jun, Jund, Kansl1l, Katnb1, Kcnab1,
Kctd11, Kdm1a, Kdm5d, Khdrbs1, Kif11, Kif20a, Klf13, Klf16, Klf4, Klf5, Klf6, Klhl26, Klk8, Klra2, Kmt2a, Kmt2e, Knstrn, Krtap19-1, Lama1, Lamtor1, Lats2, Lbh, Ldb1, Ldlrap1, Leprot,
Lfng, Lig1, Lima1, Limd2, Lipa, Lman1, Lmcd1, Lmod1, Loxl4, Lratd1, Lrp10, Lrp2, Lrp6, Lrr1, Lrrc42, Lrrc8c, Lrrk1, Lrrk2, Lsm8, Ltbp1, LTO1, Ly6a, Mab21l1, Mad2l1, Magel2,
Magohb, Maml1, Man2b2, Mansc1, Map2k4, Map3k1, Map3k3, Map6, Mapkapk2, Mastl, Max, Mbtps1, Mcf2, Mcm10, Mcm2, Mcm3, Mdm4, Mecp2, Med15, Med19, Med21, Med30, Mef2c, Meis1, Mesd,
Mettl22, Mfap5, Mgat1, Mgp, Mia2, Mia3, Mical2, Mitd1, Mmp11, Mmp12, Mmp17, Mmp1b, Mnt, Mocs1, Morn4, Mprip, Mr1, Mrc2, Mrm1, Ms4a7, Msmo1, Mtap, Mterf3, Mtpn, Mx2,
Mxd3, Myadm, Mybl1, Myef2, Myh1, Myh9, Myl9, Mylip, Mylk, Myo1c, Myo7a, Myo9b, Myocd, Myom1, Myzap, Nab2, Nagk, Nans, Napa, Nars1, Nat2, Ncam1, Ncaph, Ncdn, Nckap1l,
Ncstn, Ndn, Ndst3, Nectin3, Nelfe, Neo1, Neu3, Neurl4, Nfe2l2, Nfib, Nfx1, Nfya, Ngf, Nherf1, Nherf2, Nhsl1, Nkap, Nkd1, Nlgn2, Nme7, Nnt, Nop53, Nop9, Nopchap1, Nosip,
Notch2, Notch3, Notch4, Nox4, Npepps, Nr2f1, Nr4a1, Nsg1, Nsmf, Nsun2, Nt5c3, Nub1, Nubp1, Nucleolin, Nup188, Nutf2, Nxn, Odr4, Olfm1, Orai1, Osbp, Osbpl5, Ostc, Otud5, Otud7a,
P2ry6, P3h3, P4hb, Pa2g4, Pabir1, Pacrg, Palld, Palm, Pam, Pappa, Parp10, Parp12, Parp2, Parp3, Parva, Pax7, Pbx3, Pcbp2, Pcbp4, Pcdh1, Pcdh20, Pcdhb22, Pcdhb7, Pcgf2, Pclaf,
Pcolce, Pdcd6ip, Pdgfra, Pdgfrb, Pdlim7, Pdrg1, Pdxdc1, Pdzrn3, Pea15a, Per1, Pf4, Pgap4, Pgghg, Phf1, Phf12, Phldb1, Pi15, Pias1, Pias3, Pik3r2, Pilra, Pimreg, Pitpna, Pitx2, Pkdcc,
Pkig, Plag1, Plagl1, Plaur, Plbd2, Pld2, Pld4, Plek, Plekha6, Plekhg2, Plk4, Plp1, Plscr3, Plxnb2, Pm20d1, Pmepa1, Pold1, Pold3, Pole3, Polh, Polr1h, Polr2h, Polr2i, Polr3f, Polr3gl,
Porcn, Postn, Pou2af1, Pou4f3, Ppib, Ppm1b, Ppme1, Ppox, Ppp1r11, Ppp1r14a, Ppp1r2, Ppp2cb, Ppp2r2a, Ppt1, Pqbp1, Prdm4, Prdm5, Prdx6, Prim2, Prkab1, Prkca, Prmt2, Prmt3, Prmt5, Prnp,
Prpf3, Prps2, Prr13, Prrx1, Psen1, Psmd10, Psmd8, Psrc1, Pstpip1, Ptbp1, Pter, Ptgfrn, Ptgir, Ptgr1, Ptgs2, Pth1r, Ptpn14, Ptprc, Ptprf, Ptprj, Ptprm, Pus7, Pvr, Pvt1, Pxn,
Pygo2, Qpctl, Qrich1, Rab29, Rab31, Rab4a, Rab6a, Rabgap1, Rad51, Rad51ap1, Rad9a, Ralb, Ralgapa1, Ramp3, Ranbp3, Rap1gds1, Rarb, Rasa3, Rasl11b, Rassf5, Rb1cc1, Rbbp8, Rbm14, Rbm26, Rbm42,
Rbmx, Rccd1, Rchy1, Rela, Reln, Repin1, Reps1, Rexo2, Rfc3, Rffl, Rgs1, Rgs10, Rgs16, Rgs19, Rgs4, Rgs5, Rgs7, Riok1, Rit1, Rnasel, Rnf130, Rnf157, Rnpep, Rnpepl1, Robo1,
Ropn1l, Ror2, Rprd1b, Rps27l, Rps5, Rrp7a, Rsph9, Rspo2, Rtcb, Rtn2, Runx1, Runx2, Ryk, Ryr2, Sack1h, Safb2, Samhd1, Sardh, Sash1, Satb1, Scaf8, Scel, Scn1b, Scx, Sdc3,
Sdc4, Sdcbp, Sdf4, Sec23ip, Sel1l3, Selenoh, Selenos, Septin4, Serbp1, Serpina3g, Serpinb1a, Serpinb6a, Serpinh1, Sertad1, Sez6l, Sf3b2, Sf3b3, Sfrp2, Sfxn3, Sgce, Sgpl1, Sh3bgr, Sh3bgrl, Sh3bp4, Sh3gl1,
Sh3glb1, Shbg, She, Shfl, Shkbp1, Shoc2, Sipa1l2, Sirpa, Six5, Ska3, Slain2, Slc10a3, Slc16a2, Slc1a4, Slc22a21, Slc26a1, Slc30a7, Slc35b2, Slc35b4, Slc35f6, Slc37a3, Slc39a14, Slc39a4, Slc40a1, Slc41a3,
Slc44a1, Slc45a3, Slc46a1, Slc4a1ap, Slc4a3, Slc66a3, Slc6a17, Slc6a9, Slc7a11, Slc7a12, Slc7a3, Slco2a1, Sltm, Smad6, Smad7, Smap1, Smarca1, Smc4, Smc6, Smyd2, Snai2, Snhg6, Snx1, Snx19, Snx9,
Socs2, Socs3, Sos1, Sp100, Sparc, Spata6, Spats2l, Spc25, Spcs1, Specc1, Speer3, Spin1, Spp1, Sppl2a, Spry1, Spry2, Sptan1, Sptbn1, Sra1, Srd5a3, Srf, Sri, Srprb, Srsf9, Ssb,
Ssr1, St3gal2, St6galnac2, St6galnac5, Stag1, Stam2, Stard13, Stard3nl, Stard8, Stat2, Stat3, Stat6, Stc1, Stil, Stk24, Stk25, Stk3, Stk39, Stt3a, Stx2, Stx5a, Stxbp1, Supt6, Surf4, Susd2,
Svep1, Synpo, Sys1, Syt11, Syt17, Syvn1, Tacc2, Taf8, Tafa5, Tagln, Tapbp, Tbc1d10b, Tbc1d13, Tbc1d23, Tbcel, Tbrg4, Tcea3, Tceal9, Tcf12, Tcf19, Tcf21, Tcf7l1, Tcf7l2, Tcirg1, Tcta,
Tctn2, Tdo2, Tdpoz1, Tdrd3, Ten1, Tex18, Tex9, Tfap4, Tfdp1, Tfec, Tfg, Tgfbr1, Tgif1, Thoc2, Thra, Tiam1, Timeless, Timp2, Tktl1, Tll1, Tlr3, Tm6sf1, Tm7sf2, Tmbim1, Tmbim6,
Tmcc2, Tmcc3, Tmco6, Tmed9, Tmem106a, Tmem106c, Tmem115, Tmem119, Tmem131, Tmem141, Tmem167, Tmem176a, Tmem218, Tmem219, Tmem222, Tmem39a, Tmem9, Tmem98, Tnc, Tnfaip6, Tnfrsf1a, Tnfrsf1b, Tnfrsf22, Tnfsf13b, Tnnc2,
Top2a, Top3a, Tor1aip2, Tox, Tpbg, Tpk1, Tprg1l, Tradd, Trdmt1, Trim26, Trim27, Trim30d, Trim6, Triobp, Trip12, Trmt10a, Trmt2a, Tsc22d3, Tsku, Tsn, Tspan4, Tubg1, Tug1, Tusc3, Twsg1,
Txndc17, Txnrd1, U2surp, Ubald1, Ubap2, Ube2d2a, Ube2d3, Ube2l6, Ubl4a, Ubl5, Ubn1, Ubqln4, Ubr2, Ufd1, Uggt2, Ulk1, Unc93b1, Usp1, Usp22, Usp34, Usp4, Utp3, Uvrag, Vac14, Vangl1,
Vdr, Vmn1r11, Vmn1r15, Vpreb1a, Vps37c, Vps52, Vps9d1, Wdr1, Wdr36, Wdr82, Wdtc1, Wee1, Wfs1, Wnt10a, Wnt2, Wnt5a, Wwtr1, Xpa, Xpo5, Xpr1, Xrcc2, Yars1, Ythdf2, Zbtb1, Zbtb21,
Zbtb8a, Zcchc8, Zdhhc14, Zdhhc16, Zdhhc2, Zdhhc8, Zeb1, Zfand3, Zfp119a, Zfp275, Zfp329, Zfp395, Zfp428, Zfp467, Zfp503, Zfp518b, Zfp638, Zfp746, Zfp820, Zfp87, Zfp90, Zfpm1, Zfpm2, Zim1, Zmiz2,
Zmym3, Zswim1

Genes that go down (1489):
Cysltr2, Cacna1h, Naaa, Mccc2, B3galt1, Helq, Hap1, Odad1, Tpmt, Slc35h1, Cryzl1, Zpbp, Srek1ip1, Drd4, Rnf138rt1, P2rx4, Hdac3, Fcrla, Nudt22, Gprc5c, Entpd5, Speer4f1, Nt5e, Cdip1, Nlk,
Uqcr10, BC004004, Oprl1, Insl6, Rabl6, Syt6, Rp9, Wnk4, Qdpr, Nrp2, Cd37, Egr3, Otulin, Tmt1a, Tha1, Wfdc5, Znhit2, Acot4, Cd164, D8Ertd738e, Znrd2, Gfra1, Map4k4, Mtf1, Lamp5,
Nmnat1, Tmem94, Clgn, Ppp1r15b, Ptdss2, Acot5, BC003965, Lcn2, Pak1ip1, Tspan33, Nog, Pgap6, Stra6, Lrg1, Gria2, Nqo2, Atp5mc3, Sod2, Llgl2, Shroom3, Mboat2, Rabac1, Hspe1, Cdh13, Pars2,
Cyfip2, Cdon, Mb, Tbata, Snap25, Or13e8, Mark4, Gjb1, Mrps34, Jph3, Eri2, Tgfbr3, Mapkap1, Ppp2r1b, Mrps11, Nsmce1, Cdadc1, Dguok, Vrk3, Klhl21, Hoxd4, Bbln, Ggps1, Cacnb1, Cox7a2l,
Cxcl16, Mrpl37, Dtnbp1, Prkag1, Apoa1, Saraf, Adipoq, Sptssb, Ripk1, Rpsa, Pals2, Ggnbp1, Trbv5, Pcdhb15, Uqcrfs1, Rmi1, Fhip2a, Kcnq2, Ndufaf4, Irf8, Slurp1, Fnta, Zc3h8, Ifngr2, Commd6,
Magi3, Tomm7, Kif1b, Nid2, Cdc37l1, Ubxn4, Sack1g, Trem2, Gdap2, Ubp1, Nelfa, Smu1, Rhno1, Fgfr4, Adrb3, Uqcrh, Alg5, Wdr45, Mrpl12, Gm6211, Stx18, Ctsw, Cd52, Gcc2, Ubfd1,
Tcf15, Rragd, Tlr9, Meox1, Limd1, Rab24, Fcho1, Cd209f, Wfikkn1, Rnf43, Tmc2, Ovgp1, Letm1, Gas6, Kcnmb4, Snx6, Emg1, Psma7, Dock5, Tbc1d14, Aqp1, Ell, Krt34, Pdzk1, Msh5,
Mmd, Surf1, Adnp2, Adam24, Dram1, Mgmt, F10, Trem3, Hadh, Mzt2, Yipf1, Mdh1, Sh3kbp1, Gucy1a1, Mef2d, Ncs1, Atp6v1b1, Prkce, Hsbp1, Urod, Tas2r108, Or13j1, Mindy1, Gga2, Plcb1,
Zup1, Ache, Lrrc23, Papola, Etfa, Rab3d, Cops5, Lhx1, Tspo, Pctp, Eif1ax, Cdk11b, Rasal1, Bmp2k, Pet100, Krt33b, Il4, Zfp91, Imp4, Ints4, Rbm4b, Acvr1c, Uchl4, Efhd1, Tomm20,
Rag1, Faf1, Yipf2, Dap3, Mlh1, Uqcrc1, Gdf2, Stx1b, Vdac2, Slitrk1, Sil1, Tlr7, Dhx38, Anxa8, Gphn, Uqcc1, Csl, Trpc4, AW209491, Abcg4, Galntl5, Rpusd4, Sun2, Padi4, Casp14,
Fbxo28, Mrpl10, Dgke, Fzd9, Gm2a, Cyp2c39, Rasd1, Clp1, Sult5a1, Abcg1, Cst6, Mettl27, Sdhb, Map2k3os, Ttyh2, Taf11, Lamb3, Rpn1, Nags, Tmem109, Slc25a15, Sprr3, Pde1c, Atpaf2, Adtrp,
Mrps12, Dip2b, Ssna1, Idh3g, BC018473, Atg4b, Tbc1d15, Zfp189, Pcdhb18, Lce1a2, Ap1g1, Ung, Scd2, Marveld1, Ythdf3, Stfa3, Safb, Dcaf4, Sema3e, Slc17a9, Psmb4, Pcbp1, Nbn, Naa15, Lgr6,
Pom121, Elp3, Yeats4, Cenatac, Arxes2, Rilpl2, Pcsk4, Ift38, Kcnk4, Pds5a, Polm, Slc6a20b, Cpa1, Agr2, Cimap1a, Ube4a, Nhsl3, Tmx1, Mrgpra1, Atp5pf, Stambpl1, Camkv, Ly6g6c, Sult4a1, Traf4,
Mccc1, Nolc1, Zmynd19, Sfxn1, Hps4, Itgax, Acaa2, Igf2os, Cenpe, 1810021B22Rik, Gnai1, Ncbp1, Ddhd2, Irs4, Rax, Sin3b, Sv2a, Grin2d, Mib2, Mogs, Ighm, Sfmbt1, Ctsll3, Tmbim4, Mchr1,
Rfc1, C1qbp, Gucy2c, Mgme1, Dcbld1, Slc25a35, Tmem50b, G3bp2, Fbxo9, Apmap, Gpr146, Npc2, Pfkfb3, Penk, Emc9, Fam107b, Svbp, Dpcd, Mtres1, Nol12, Gapdhs, 5031439G07Rik, Rnf7, Clnk, Paf1,
Kif21b, Thrsp, Ifna5, Tep1, Tmem53, Cmbl, Tpsg1, Ube3a, Pcdhb2, Pih1d1, Gne, Skic2, Otp, Sult1a1, Hhex, Pla2g12a, Msrb2, Egln1, Ist1, Acsm2, Phb2, Sla2, Mefv, Svop, Tyr,
Hoxa10, Evx1, Sema3f, Batf3, Myl4, Zfp825, Coq4, Gprc5b, Gng4, Ddrgk1, Pafah2, Gm6607, Plbd1, Atg101, Asb15, Reg3d, Timm29, Abcc5, Stk11, Slc45a2, Pts, Pou2f2, Pnliprp1, Dhrs7b, Slco1a1,
Pak2, Adra1b, Nkg7, Fbxl6, Ttpa, 2510002D24Rik, Lactb, Ppp1r3c, Cpped1, Wdr81, Igha, Vamp8, Oma1, Alx4, Cib2, Exoc6, Gm5554, Crispld1, Ncaph2, Commd4, Taf7l, Ccs, Nat1, Ermp1, Ybx3,
Itgb6, Borcs5, Nt5c2, Zrsr2, Ptprb, Cyp27a1, Scin, Apeh, Ap3d1, Copz1, Stk40, Trh, Reep3, Timm22, Dnajb8, Commd2, Mcl1, Cr2, Kdm5b, Cutal, Carhsp1, H2al2a, Secisbp2l, Apobec2, Kcnk7,
Nploc4, Tjp3, Mgll, Fbxo32, Eci2, Hspa9, Prl3d1, Polr1c, Pip5k1a, Phf10, Lrig1, Emc8, Pfdn1, Atp5f1b, Ppp1r16b, Abt1, Slc2a4, Zfp316, Dbi, Ints9, Dnaaf1, Gh, Pvalb, Il5, Ldhb,
Trit1, Erc1, Tctn3, Hoxa13, Mecr, Maip1, Rdh11, Crat, Ptprcap, Plin3, Prx, Col9a1, Mtag2, Arl4a, Pura, Apoc2, Jmjd7, Naip1, Slc26a4, Sgcd, Atg4d, Upb1, Mrps30, Gtf2h2, Epha5,
Pla2r1, Coq6, Pum3, Pgd, Tmem11, Serpinf2, Acp6, Omp, Zic4, Cyp21a1, Gale, Cyhr1, Psmd6, Cxcl12, Ing2, Hsp90b1, Pdcd6, Sema6d, Mmp7, Psmc4, Polr2m, Mrpl36, Fen1, Ufsp2, Dclre1b,
Mettl9, Ca13, Ccl1, Fcgr2b, Cyp2d12, Itga6, Unk, Sorl1, Acbd6, Acyp2, Lbx2, Lad1, Tmprss11d, Tusc2, Rtn4, Adam26a, Grm8, Clip4, Hypk, Pfkfb1, Vps45, Emc2, Hsd3b2, Ptrh2, Scn4a,
Coq5, Mbtd1, Gnrhr, Ptpmt1, Aurkaip1, Use1, Tango2, Gzmm, R74862, Htr2b, Stmp1, Fasn, Taf6l, Cs, Lsm1, Abhd6, C130036L24Rik, Lmx1b, Tnni2, Paqr4, Inca1, Galt, Bckdha, Spmap2, Ppp1r42,
Sphk2, Hdgfl1, Nrg3, Mast1, Ctnnal1, Atp6v1e1, Itgb3bp, Gnao1, Umps, Lgals7, Foxa3, Rnf4, Ddx54, Ywhab, Foxo4, Gfra2, Mrpl57, Cst8, Esrrb, Tmed2, E4f1, Myo5c, Ttc14, Cd40lg, Bmp10,
Defb10, Gpr88, Akap4, Mettl28, Agpat3, Psmc2, Lcn5, Hrh3, Bmp15, Rnf8, Tas1r1, Mmaa, Ccl25, Aox4, Gpn1, Drc1, Slc5a4a, Eci1, Uggt1, Nudcd3, Gmpr, Atad3a, Mlxipl, Ceacam2, Nat8,
Nmt1, Stx8, Ap3b1, Ap1s1, Polr2j, Dipk1b, Paxbp1, Ppcs, Igbp1, Agr3, Arxes1, Naf1, Prl8a6, Stx1a, Mrps17, Cntrl, Ptpn5, Cd160, Cblc, Pcdhb12, Ap1g2, Amacr, Exoc8, Dlk2, Lgi4,
AI506816, Cldn19, Pag1, Lamtor5, Erlin1, Mapt, Cpb2, Acot7, Retn, Rgs11, Ldah, Igkv6-15, Pcsk1, Vgll4, Otof, Nxt1, Ptpn4, Elmo1, Ptdss1, Rbpms2, Wfdc15b, Coa5, Hacd3, Bmpr2, Tax1bp1,
Mmel1, Mettl5, Ammecr1l, Sult1c2, Nnmt, Trim69, Dpysl2, Timm9, Rtn3, Cox6c, Ctsj, Fsip1, Abr, Bcl2l14, Ppp1r1a, Rxra, Adam17, Greb1, Nfam1, Ksr1, Ddx47, Asgr2, Pitx3, Fbxw2, Isca2,
Enpp4, Mrpl15, Ceacam9, Slc10a2, Mmp20, Zdhhc5, Edaradd, Pgls, Pcare, Arpp21, Gamt, Il10ra, Prlr, Masp2, Ampd2, Tmem185b, Defb3, Washc2, Cdc27, Nkx2-9, Sec24b, Heyl, Cavin2, Wdr43, Acrbp,
Sppl3, Ranbp2, Camk1d, Hspb2, Ank1, Mgst3, Vps37a, Plekhf2, Gm16793, Slc22a3, Adh5, Ptges2, Zfyve19, Angptl4, Usp8, Nat8f2, Mthfd1, Pde4b, Calb2, Stat1, Naxe, Zfyve27, Mmadhc, 2310011J03Rik, Synj2bp,
Glra3, Bcl2l15, Tlx3, Osbpl1a, Med29, Csad, Opn4, Unc50, P2ry2, Kcne3, Dyrk1b, Il5ra, Cckbr, Gnpat, Klk1b11, Drg1, Cstf1, Ccnd1, Havcr2, Ensa, Aggf1, Foxa1, Mien1, Cd96, Adat1,
Slc15a2, Bdkrb1, Elp2, Camkk2, Neurog1, Maea, Sox15, Gfi1, Mc2r, Hp, Cpeb3, S100a10, Tmem41b, Sdhd, Idh3b, Pxmp4, Mrgpra4, Natd1, Cd22, Gstm6, Prkn, Drc3, Afg1l, Tex16, Trim7,
Polr2d, Slc19a1, Cemip, Rpp21, Clec4e, Kdm5a, Hmgcs2, Asb12, Rtca, H2aj, Mdh2, Dynlt4, Ppp1r7, Vmn1r63, Rbm6, Slc11a1, Creb1, Slc4a4, Slc27a1, Serhl, Pbld2, Psmb1, Kcnj9, Wnt10b, Naa10,
Trpv4, Vti1a, Med10, Tesmin, Plekhg6, Prpf40b, Sfr1, Pxmp2, Mier2, Dhx32, Idh3a, Mcrip2, Tshr, Ckm, Mea1, Cdkn2d, Psmb2, Tspan17, Sort1, Nomo1, Lhcgr, Tmem131l, Ctnnbip1, Ptges, Aspdh,
Ros1, Rnf6, Oc90, Ntng2, Foxk2, Bub3, Atl3, Ddx56, Chchd10, Nfkbia, Rdh5, Cyp2d34, Rreb1, Aldoart2, Telo2, Or52e15, Dnajb1, Lep, Rnf146, Gjb4, Grhpr, Ndst2, Syt7, Usp9y, Ift88,
Tm9sf1, Itpk1, Col18a1, Tmem183a, Cldn6, Kif21a, Syn1, Slc52a2, Pomp, Immt, Fgf1, Ift20, Wif1, Mrps2, Ndufb8, Gstz1, Ppa1, Klrc1, Apcs, Lss, Uqcc3, Bicd2, Dus3l, Krtap3-1, Taf5l,
Chp1, Cox15, Pigc, Wnt6, Six3, Dhrs1, Ca9, Noc2l, Dppa5a, Gpr12, Lman2, Rbm15, Mocos, Cbs, Ciapin1, Sbds, Vax1, Krt12, Kyat3, Nudt5, Cd320, Uroc1, Hsd17b1, Gsx1, Upp1,
Cmc2, Cybrd1, Hdhd2, Arhgap9, Defb5, Mat2a, Ocstamp, Nfe2l1, Mtmr1, Cerk, Rbm4, Cep20, Neu2, Slc18a3, Kctd5, Pde4dip, Eif2d, Hsd17b7, Ralbp1, Emc4, Rtf2, Tmed1, Arid3b, Cln3, Gtf2h3,
Mapk8ip2, Dnmt3a, Zic3, Slc32a1, Ankrd2, Tstd1, Krt35, Zmat3, Pgs1, Hbb-bh1, Cimip3, Ogdh, Tnf, Mxd4, Coxfa4, Dhrs7, Tmem120b, Tmt1a2, Rho, Fzr1, Parg, Triap1, Klb, Slc46a2, S100a16,
Palmd, Surf2, Ptgr3, Endou, Polr1a, Ppp2r2d, Gnasas1, Pbsn, Eps8l3, Cyp4f18, Crtam, Chrm3, Dpf3, Slc30a4, Bbx, Sgcg, Pln, Xirp1, Odf2l, Prm1, Zfand6, Pcp4l1, Il12b, H2-Ab1, Ovol2,
Ppara, Tmem63b, Tiaf2, Smpd1, Shmt1, Gabrd, Tnfsf11, Edil3, Bcar3, Bmp8a, Appbp2, Gtf2e2, Aldh9a1, Eif5, Pdcd10, Ccdc22, Ldaf1, Amelx, Jph2, Taok1, Slc16a8, Mre11a, Irag2, Hif3a, Adamts15,
Apom, Cyp2f2, Psmd1, Saysd1, Trir, Impa2, Dnaja3, Unc13b, Prss12, 1700120B22Rik, Tsnaxip1, Arhgap4, Tmem129, Cacna2d1, Abcd4, Ly6d, Fgf23, Dnajc4, Stk4, Stxbp2, H1f6, Zfp42, Naxd, Mal, Senp1,
Adcy9, E2f3, Dad1, Tfrc, Tpi1, Ssr2, Or6e1, Kcnd3, Pon1, Lipc, Alad, Kcnmb1, Prdx3, Tsc1, Ngb, Prodh, Ppargc1b, Slc4a8, Eef2kmt, Cggbp1, Trpc6, 4632415L05Rik, Ncald, Kcnn1, Polr3h,
Piwil1, Or52z1, Chrdl2, Tmprss5, Klk4, Hebp1, Plpp3, Cyp2b10, Defb15, Gsdma, Slc25a4, Or8a1b, Aym1, Atp13a1, Nedd4l, Isoc1, Dpy30, Hba-x, Pycr2, F11, Ca3, Atxn7l3b, Abhd2, Rnf32, Atp9a,
Rnh1, Cspp1, Ppa2, Coprs, Trpc7, Cfd, Lrrc61, Htr2c, Sf3b1, Ppp6r2, Gpr37, Cacna2d2, Acadl, Eya4, Rnf112, Nrm, Kcns2, Abcc6, Rab22a, Aff1, Zfp30, Rab5if, Nme6, Pecr, Mrpl41,
Ube4b, Mgl2, Ctsr, Slc48a1, Akap3, Arpc2, Gimap4, Zfyve21, Zfp689, Rfxap, Hsd3b7, Atox1, Adam28, Fdft1, Mrpl3, Alas1, Tnrc18, Spsb3, Gpld1, Rgs14, 2610528J11Rik, Gjb3, Usp7, Pate4, Foxp2,
Tef, Ppan, Lias, Zan, Helb, Dgcr6, Ranbp9, Eif2b2, Acad8, Cisd1, Nme1, Xiap, Pigu, Klc4, Cdo1, Tnfrsf18, Rapgef4, Vax2, Acin1, C3, Ap3m1, Cyth2, Rars2, Taf6, Abcf3,
Pde1a, Gfer, Mapk8, Klhdc8a, Slc22a27, Pitpnm1, Anxa7, Lhb, Acy3, Akap1, Vamp3, Slc25a11, Bloc1s4, Oxa1l, Mtmr4, Scd1, Ndufa10, Rdh7, Tti2, Ces2e, Padi1, Mest, 2510009E07Rik, Fggy, Dnah5,
Qng1, Myh14, Mfap1a, Cd274, Cyb5b, Snx22, Myh3, Hpca, Col20a1, Pde6g, Narf, Tm4sf5, Znfx1, Krtap4-16, Nscme3l, Epop, Idnk, Golga2, Smc1a, Tmem41a, Npy1r, Hint2, Ptprd, Csnk2a1, Cbln1,
Hprt1, Slc5a7, F7, Slc22a17, Mrps22, Eepd1, Ubap1, Rpf2, Paip2, Gnmt, Plppr4, Casp9, Slc8b1, H2-Ea, Kcmf1, Poll, Mrpl1, Ubac2, Il15ra, Pccb, Ormdl3, Slc4a5, Dnajb7, Pms2, Xbp1,
Gigyf1, Ddit3, Mbl1, Dusp7, Dkk1, Xrn2, Psma6, Tmem70, Ccdc71l, Hsd17b13, Skic8, Klk7, Tbx20, Cdk5, Hdc, Tle1, Dicer1, Lcmt1, Ttc5, Atp6v1c1, Rhbdl3, Glod4, Dach1, Syf2, Pla2g6,
Mrpl50, Ints15, Zscan22, Cdca7l, Clpp, Cdh22, Bcl11a, Micos13, Rpp25l, Dusp22, Dusp19, Rell2, Mgat4b, Serpinb8, Csn1s1, Cnih3, Serpina3m, Mtnr1a, Nr1h3, Ubac1, Aldh1a7, Rxrb, Sorcs3, Bkgd, Adgrg3,
Atg16l1, Ccne1, Ndufv3, Fhip1b, Plxna2, Sox5, Abl1, Cts7, Sptbn2, Elp1, Psme3ip1, Cpt2, Gm11517, Aco1, C030006K11Rik, Xpo7, Aacs, Barhl1, Krtap13-20, Hsp90ab1, Celf1, Treml1, Map3k11, Aplp2, Nfu1,
Eef2k, Scamp2, Zmat5, Hoxd3, Arid2, Tpsb2, Chchd2, Cep85, Oca2, Akr1a1, Septin1, Wnk1, Abca3, Mrpl47, Vipas39, Slc30a2, Zfp568, Slc35e1, Coasy, Onecut1, Stac, Rnf227, Gng13, Smoc1, Ocln,
Agap1, Il13ra2, Gata1, Oxct1, Gabrp, Kpna6, Krtap15-1, Topors, Ndufb3, Soat2, Slc25a19, Kcna6, Tmem186, Tpte, Abcb10, Mt1, Map3k14, Ehd1, Fam169a, Fev, Insm2, Ehbp1l1, Chst10, Cct7, Rhcg,
Hibch, Rbpjl, Ces4a, Tff2, Slc17a6, Pdzph1, Tbx1, Lhx4, Ndufs7, Ipo8, Dhrs3, Ngrn, S100a14, Catsper1, Mrtfb, Nrtn, Hoxb4, Spryd4, Sfrp5, Timm44, Gja10, Timm17b, Trp73, Mrpl35, Hmbs,
Hes6, Pttg1ip, Iqgap2, Cabp7, Mapk14, Tmem179b, Acacb, Nfatc3, Rer1, Ppt2, Zp3r, Endog, Fshr, Fgd6, Aloxe3, Lpl, Sdf2, Muc4, Fam167b, Ptprr, 1700029F12Rik, Cptp, Sdhaf2, Ghr, Uox,
Slc25a25, Adra2a, Tmem126a, Jarid2, Zcchc17, Egfl8, Fbxo33, Thap11, Prl8a2, Sar1b, Cby2, Oxsm, Klhl20, Ror1, Gng2, Fahd1, U2af1l4, 1700067P10Rik, Scube1, Higd2a, Nhp2, Ciao1, Pex11b, Tex46, Fezf2,
Srpx, Dctpp1, Bet1, Dlx1, Vcf1, Spire2, Tspan15, Tnfrsf13c, Oprm1, Igfbp6, Gm12669, Phxr4, Gm5617, Eif2b1

Experiment: AK161599 experiment 24
